Genes Changed In Migrating Neuroblasts Of R6/2 Vs WT PMID32681824
Mus musculus, Enrichr library HDSigDB Mouse 2021

Study: PMID:32681824
Set type: gene signatures collected for Huntington's disease research
Resource: https://www.hdinhd.org/

Genes (44):
Adarb2, Adcy5, Atp2b1, Cacna1c, Dlg2, Egfr, Foxp2, Gpm6b, Gria2, Grin2b, Hspa8, Il1rapl1, Kalrn, Kcnip4, Lrp1b, Lrrc4c, Lsamp, Magi2, Mgat4c, Mid1, Msra, Nfia, Nfib, Nlgn1, Nrg3,
Nrxn3, Pbx3, Pcdh9, Pcp4, Pde10a, Penk, Phactr1, Plcl1, Ppp3ca, Ptprd, Robo1, Scn4b, Sgcz, Spag5, Tenm2, Tenm4, Ttr, Ubb, Zbtb20
